Gene list: CRCGN015_HEPG2_48H:F07
Species: Homo sapiens
Database: Harmonizome dataset Carcinogenome Chemical Perturbation Carcinogenicity Signatures
Description: hexachlorocyclopentadiene 101.47 um perturbation at 48 h in HEPG2 (Carcinogenome)
Set type: small molecule perturbation
Association: gene-small molecule perturbation associations by differential expression of gene following small molecule perturbation
Measurement: gene expression by L1000 assay

Increased expression (4):
- PRKCQ (protein kinase C theta)
- SUV39H1 (SUV39H1 histone lysine methyltransferase)
- DENND2D (DENN domain containing 2D)
- NMT1 (N-myristoyltransferase 1)

Decreased expression (2):
- PSMD10 (proteasome 26S subunit, non-ATPase 10)
- MKNK1 (MAPK interacting serine/threonine kinase 1)
